Gene list: RB1 KD human GSE50532 sample 683
Species: Homo sapiens
Database: Enrichr library Gene Perturbations from GEO
Study: GSE50532
Set type: genes differentially expressed after knockdown, knockout, mutation or overexpression of the named gene
Resource: http://www.ncbi.nlm.nih.gov/geo/

Up-regulated or higher (382):
SASS6 CCNYL2 ADAMTS3 ZNF320 APOL6 AKAP9 FNBP1L DNAJC3 SNORD116-8 PLA2G7 HMGCR ZNF780B SLN ARID2 CCP110 RNU5E-1 SNORD116-20 STARD4 DUXAP9 MFSD6 ASS1 ZFC3H1 MMP14 ZNF221 ZMYM4
PLEKHM1P1 TNNC1 ZNF252P ATP7A LTBP2 LRP1 TRPM7 SBSPON ZNF33A C22orf46P ZNF451 FOXS1 ZNF772 ZNF518A DNAI3 FBN1 L1CAM PTGFR ARID4A SNORD5 PDE5A PIEZO2 BAZ2B LRRN1 ERBIN
SNORD116-2 SSH3 CBLB SMC6 SPIN4 CEP170 CD70 N4BP2 LDLRAD4 DOCK10 PIK3C2A HSD17B4 TEX9 B4GALT6 PGAP1 DCBLD1 EDIL3 ANKRD20A12P NAP1L2 TOGARAM1 TAF2 MRC2 ASCC3 KDM4A ZNF484
THOC2 HELZ FIGN DOP1A SNORA23 EHBP1 FLJ16171 COL4A2 SCN2B MBNL2 ADCY10P1 RGPD3 KIF21A KAT6B SESN1 BTBD8 GAS6-AS1 HAPLN1 ATM STX17 CACNA2D1 IBTK INPP5D ZNF654 HERC3
PIK3IP1 CDKN1A CLSTN3 CYP24A1 SOS2 ZNF594 PIGS CPNE8 ZNF137P PCDHB14 SUSD6 LYST RPS27L COL4A1 KIAA1656 PCDHB2 ZNF483 SLX4IP PUS10 GPC6 SNORD64 MDM2 USP17L6P CRYBG3 ZDBF2
SNORA50A PRICKLE2 SNORD1C UBN2 LOC100128288 AHNAK2 PCDHA1 SLC4A7 ZNF623 SESN3 GHR TGFA MED23 ARSK WDR19 LOC100130876 BGN UNC13D COL5A1 LOC646938 A2M RAD50 ROS1 SNORA22 ZNF611
CEMIP2 SNORD116-9 CREBRF COL1A1 MMP15 HOXA11 MINDY2 GDAP1 KIFAP3 FRG1BP USP34 LRMDA SNAI2 TBCK ANKRD26P1 PARP9 PTPN13 CFAP44 HSPA1L SIAE SAMD9 SENP7 TAS2R31 VPS13C BAZ1A
FGF21 TEP1 ARHGAP42 IGLON5 PLCD1 NIPBL DHCR24 SPOCK1 SYNJ1 RNU5A-1 NF1 ACTBL2 RCAN2 PCDHA13 CXCL14 DDX60L ALDH1L2 TRANK1 TXNIP ZNF841 WDR5B ZBTB41 SENP6 ZNF28 TRPA1
FAM169A SNORD116-24 RAB2B SHTN1 TNFAIP2 COL6A3 CD109 MDGA2 IGF1R PMEPA1 TENM2 GASK1B KRT17 ZDHHC22 SNORD116-21 TENM3 DGKA NBEAL1 PPM1D LINC00537 ARRDC3 FLRT2 RNU1-3 ZNF300 ZNF860
IL6ST LAMA4 DMXL2 CPS1 LCE2C WASH5P SNORD116-19 MOV10 SNORA21 SSH2 RNU1-28P HSPA1A HSPA1B TMEM255A IVNS1ABP SLC41A2 ATF7IP2 LHX9 ANKRD36C OSBPL8 CDC26 TMTC3 ATG2B THBS3 PCDHA5
SNORD59B RDH10 BTG2 PLXNB2 CNTNAP3 SNORD33 ANO5 IFT80 IGFBP5 ACSS2 FADS2 SHOC1 MYOCD ALG11 KRT74 NRXN3 COL5A2 RAPGEF5 DNAJB4 NAPEPLD SERPINB5 ITGA5 SNORD60 ANXA8 TP53INP1
SNORA20 PPIP5K2 SCARNA1 CYP27C1 VLDLR SERPINE1 EEA1 EDEM3 KLHL4 RSRP1 ANKRD36 SNORD116-15 DYSF RPPH1 LTN1 ATP2B4 RNF213 SDC3 ZNF845 TTC28 ALMS1P1 ZKSCAN8 DLGAP1-AS1 CEP170P1 TANC2
ZNF512 PLA2R1 RALGAPA2 TBC1D2 SECISBP2L FAS TTC3 SNORA27 HYOU1 SKIC3 RALGAPA1 DOC2B PRKAB2 ADGRG1 EDA2R NUPR1 PHIP MIR2110 RNU2-1 NEK7 LRCH2 RBMS3 GRID2 SLC2A12 SNORA64
BLTP1 DDIT4 DST GDF15 CTNND1 HOXB6 ZNF503 LGR4 PLAG1 SLC25A27 ZFP62 ANKRD26 LYSMD3 IL1R1 RAB5B SYTL2 TRIM22 ARL15 NTRK3 KDM5B BMI1 ACADL DPYSL2 CLOCK TMEM87B
RNU4-1 JAKMIP2 LOXL4 F2R ITGAV ZNF638 LAMB2 LOC401320 DSG2 EFNB1 SNORD41 KMT2E SCARNA10 SNORD3D VPS13A LMBRD2 KDM7A RGPD1 RGPD2 LGR5 NEFL LOC100288884 ERAP1 GOLGB1 TOX
SNORD13P2 PTPRK ABLIM1 HEATR5A CDC42BPA ANKRD36B APLP1

Down-regulated or lower (217):
ACTC1, ACTG2, ADGRL4, ADM, AIMP2, ALG5, AMN1, ANP32B, AP2S1, ATP5MC1, ATP5MK, BEX1, BIRC5, C12orf75, C15orf61, C6orf15, C8orf76, CCDC59, CCN2, CCNA2, CCNB2, CD68, CDR1, CENPH, CENPV,
CENPW, CHCHD2, CHI3L1, CKS1B, COIL, COQ3, CRIPAK, CXCL8, CYRIA, CYTOR, DAW1, DET1, DHRS2, DUT, E2F1, E2F6, EGR1, EMC7, EPB41L4A-AS1, ETAA1, ETS1, FABP5P3, FAH, FBL, FDXACB1,
FGF1, FLJ25694, FLJ30064, FLJ45825, FLJ45950, FOXD1, GAGE1, GAGE2E, GAL, GAR1, GAS5, GEM, GINS2, GPR176, GSTO1, GTPBP8, H1-1, H1-2, H1-4, H2AC14, H2AC18, H2AC20, H2AC21, H2AC4, H2AC6,
H2AZ1, H2BC11, H2BC12, H2BC14, H2BC17, H2BC20P, H2BC4, H2BC7, H2BC9, H3C1, H3C13, H3C2, H4C14, H4C15, H4C2, HEXIM1, HSPA7, ID4, IFI27L2, IL13RA2, INS-IGF2, INSL4, INTS12, KIFC1, KIR2DL4,
KRTAP2-3, LCE1E, LINC02901, LOC100127886, LOC100129395, LOC388022, LOC400590, LPXN, LY6K, MAD2L1, MAMDC2, MBD2, MED27, MGAM, MIR140, MIR365A, MIR494, MIR517C, MIR98, MMP3, MRPL15, MRPL24, MRPS33, MRTO4, MTFR2,
NCOR1P1, NDC80, NDUFA1, NDUFAB1, NDUFB6, NEK2, NFKBIA, NMU, NOSIP, NR4A1, NR4A2, NR4A3, NUCKS1, NUF2, OCIAD2, OIP5, OR7E19P, PAK1IP1, PCGF6, PCLAF, PDCD1LG2, PIM3, PKMYT1, PLAUR, PLEKHA3,
POLR3K, PPP2CB, PPP2R3C, PRSS40A, PSMA3, PSMA7, PSMC1, PSMC6, PTTG1, PTX3, RAB32, RAD51, RAMAC, RASSF1, RB1, REG1B, RIPOR2, RND3, RNF138, RPL22L1, RPL26, RPL31, RPL34-DT, RPL39, RPL39L,
RPS18, RPS27A, RRP15, RTL3, RTL9, RTN4IP1, SDHB, SERPINB7, SKIC8, SMIM20, SNHG12, SNORA24, SNORA5B, SNORD42B, SNORD49B, SNORD4A, SNORD77, SPCS2, SPOCD1, SPP1, SRGN, TDP1, TIMM17A, TIPIN, TMEM147,
TMEM191B, TMEM203, TMEM60, TMEM71, TMSB15A, TNFAIP3, TOMM7, TRABD2B, TTC1, TUBB2A, UBE2S, UNG, WDR76, YEATS4, YRDC, ZFP30, ZNF542P
